Organism: Homo sapiens
Source: Enrichr library Drug Perturbations from GEO
Set type: genes differentially expressed after treatment with a drug or compound
Resource: http://www.ncbi.nlm.nih.gov/geo/

Up-regulated or higher (308):
ABAT, ABHD3, ABTB2, ACSL4, ACTBP9, ACTG2, AFAP1, AFF4, AGO2, AHDC1, AMOTL2, ANO1, AQP3, ARHGAP29, ARHGEF18, ARHGEF2, ARID3B, ASAP1, ASAP2, B4GALT5, BAIAP2, BCAR3, BCL10, BDKRB2, BIRC3,
BMI1, BTG1, C1orf116, C3orf52, CA2, CALD1, CAPRIN2, CAVIN1, CBX4, CCDC93, CCK, CCN1, CCR7, CD44, CD55, CDC42EP2, CDCP1, CDH1, CDR2L, CHAC1, CITED2, CLCF1, CLDN1, CLDN4, CLDND1,
CLIP1, CNN2, COMMD3, CORO1C, CORO2A, CPOX, CRABP2, CREB5, CRISPLD2, CSRP1, CYTH2, DAPK3, DIAPH1, DKK1, DLGAP4, DNMBP, DUSP14, DUSP4, EDN1, EFHD2, EFNB2, EGFR, EHD1, EHD2, EHD4,
EIF5, ELK3, ELL2, EMP1, ENTPD7, ENTREP1, EPHA2, EPPK1, EPS8L1, ERBIN, ERCC1, ETS1, EXT1, EZR, F2RL1, F3, FBXL18, FCMR, FER, FGD6, FGFBP1, FHL2, FOSL1, FOXO3, FOXO3B,
FSTL3, GBP1, GFPT2, GJB3, GLRX, GLS, GPR183, GPRC5A, GPRC5B, GRAMD2B, GTF2IRD1, HEG1, HOMER1, HPCAL1, HSPA2, HSPB8, ICAM1, IGF1R, IGF2BP2, IL4R, ILK, INPP1, INSIG2, IRF6, IRS1,
ITGA2, ITGA5, ITGB6, ITPKC, ITPRID2, JUP, KATNBL1, KCNK1, KCNN4, KCTD9, KDM6A, KLF13, KLF4, KLF5, KLF6, KLHL21, KPNA4, KRT13, KRT16, KRT17, KRT34, KRT6A, KRT6B, KRT6C, KRT75,
LAMA3, LAMB3, LAMC2, LCP1, LIF, LIMA1, LIPG, LITAF, LPCAT4, LPIN1, LRRFIP1, LSR, LYPD3, LYST, MAB21L4, MAFF, MALL, MAP1S, MAP2K3, MAP3K20, MAP7D1, MAPKAPK2, MARCHF3, MAST4, MCL1,
MDFI, MEF2A, MET, MFSD6, MGLL, MICAL2, MIR22HG, MITF, MMP1, MNT, MOSPD1, MSN, MTCL1, MUC13, MYC, MYL7, MYL9, MYO10, MYO1E, NAB1, NDEL1, NDRG1, NECTIN2, NFKB1, NFKB2,
NFKBIA, NPPB, NR4A2, NUMB, OSMR, OTUB2, PALLD, PDLIM2, PDLIM5, PEA15, PFKP, PHLDA1, PICALM, PIM1, PITPNC1, PLAT, PLAUR, PLCXD1, PLEC, PLIN3, PNP, PPP1R13L, PPP1R15A, PRKCD, PRSS22,
PTK2B, PTPRE, PXN, RAB11FIP1, RAB8B, RABGEF1, RASA2, RBMS1, RCOR1, RELB, RGS2, RHOF, RIPOR1, RND3, RNF39, RPS6KA4, RTN2, RTN4, S100A2, SCHIP1, SDC4, SEC14L1, SERPINB2, SERPINB5, SERPINB8,
SERPIND1, SERPINE1, SERPINI1, SERTAD2, SFN, SH3BGRL3, SHB, SLC20A2, SLC9A2, SMAD3, SMAGP, SMTN, SMURF1, SMURF2, SPRR1B, SPRR2B, SPSB1, SRF, ST3GAL5, STBD1, STK10, SYBU, SYNJ2, TAGLN, TBC1D2,
TEAD1, TES, TGFA, THBS1, TIAM1, TICAM1, TIPARP, TJP1, TM4SF1, TMEM158, TNFAIP1, TNFAIP3, TNFAIP8, TNFRSF21, TNS4, TOR1AIP1, TOR4A, TOX3, TPM4, TPT1P8, TRIB1, TUBB2A, UAP1, UBE2H, USP12,
VASP, VCL, VPS37B, WDR1, WDR47, WWTR1, ZBTB1, ZYX

Down-regulated or lower (292):
ABHD4, ADAT1, AKR1C3, AMACR, AMIGO2, ANKEF1, ANKRA2, ANKRD13C-DT, ANKRD46, ARID5B, ARMCX5, ASF1A, ASPM, ASTN2, AURKA, AURKB, B3GNT1, BAX, BCL11A, BCL6, BIRC5, BOLA1, BORA, BRCA2, BTN3A2,
BUB1B, C1GALT1, C9orf40, CASD1, CASP8AP2, CCNA2, CCNB1, CCNB2, CDC23, CDC25B, CDC45, CDC7, CDCA3, CDCA8, CDH11, CDKN2C, CEMIP, CENPA, CENPC, CENPE, CENPF, CENPI, CENPQ, CEP57, CEP83,
CETN3, CHEK2, CKAP2, COQ9, CPT2, CUTC, CXCL10, CYP1A1, CYREN, DAB2, DBF4, DCLRE1A, DDB2, DENND2D, DENND4C, DEPDC1, DET1, DFFB, DLEU1, DLGAP5, DNA2, DNAJB4, DNAJC22, DSN1, DTL,
E2F8, EAF2, EAPP, EDC3, EFNA1, EPN3, EPS8, ERI2, ESPL1, ETAA1, ETFB, ETS2, EZH2, FAM86B1, FBXL4, FEN1, FGF20, FILIP1L, FIRRM, FPGT, FYCO1, FZD2, FZD7, GABARAPL3, GABRB3,
GEMIN2, GINS1, GINS2, GINS3, GLT8D1, GMNN, GOLPH3L, GTSE1, H2AC6, HCP5, HJURP, HMG20A, HMGB2, HMMR, HMOX1, HOXC6, HSF2, HSPA4L, HSPBAP1, IFIT2, IFIT3, IL17RB, INTS7, INTS9, ISL1,
ITPKB, JADE3, KCNJ2, KIF11, KIF14, KIF15, KIF18A, KIF18B, KIF20A, KIF2C, KIF4A, KIZ, LGR4, LGR5, LIMK2, LMNB1, LRIG1, MAD2L1, MAGEF1, MANEA, MAP3K4, MCM10, MCM2, MCM3, MCM5,
MCM6, MCM9, MEIS2, METTL13, METTL18, MID1, MIS18BP1, MKI67, MMD, MTERF3, MTMR4, MTUS1, NAA40, NCAPG, NCAPH, NDC80, NEIL3, NEK2, NFE2, NHLRC2, NIF3L1, NR1D2, NUDT6, OARD1, OIP5,
OR7E14P, ORAI3, ORC1, ORC5, OXSM, PAXIP1, PBK, PEX2, PGCKA1, PHIP, PHLPP1, PIK3C2B, PIK3R1, PIKFYVE, PIMREG, PIP5K1B, PLK1, PLPP3, PMS1, POLA2, POLD3, POLE2, POLR3B, PPFIBP2, PPM1H,
PPP1R3D, PPWD1, PRC1, PRIM1, PRKCQ, PROX1, PRR15L, PRUNE1, PSRC1, PTGS2, PTPMT1, RACGAP1, RAD51C, RASGRP1, REV3L, RFC4, RFC5, RMI1, RMND1, RPA2, S100PBP, SAXO6, SCYL3, SDC1, SEMA4D,
SESN1, SGK3, SHCBP1, SKA1, SLC19A2, SLC1A3, SLC26A2, SMCO4, SNAPC1, SOS1, SOX12, SPAG5, SPATA7, STIL, SUOX, SYNE3, SYNJ2BP, TACC3, TAF5, TBC1D31, TENT5C, TFB1M, THAP10, THAP11, THEM6,
TIPIN, TIPRL, TMEM177, TMEM97, TNS3, TPX2, TRIAP1, TRIM68, TRMT61B, TROAP, TSEN2, TSNAX-DISC1, TTF2, TTI1, TTI2, TTK, TUBGCP3, TUBGCP5, TXNIP, UBTD1, UGT1A10, UVRAG, VIPAS39, WBP1L, WDHD1,
WDR76, WRAP73, XPC, YEATS4, ZBED8, ZBTB3, ZFYVE26, ZMYM1, ZNF211, ZNF232, ZNF239, ZNF302, ZNF512B, ZNF573, ZNF652, ZSCAN16, ZSCAN31

Set: lysophosphatidic acid 3988 human GSE26309 sample 3224
Study: GSE26309
